# Talc_HS-578T

Organism: Homo sapiens
Source: Harmonizome dataset Tahoe Therapeutics Tahoe 100M Perturbation Atlas
Set type: drug perturbation
Association: gene-drug perturbation associations by differential expression of gene following drug perturbation
Measurement: gene expression by RNA-seq

Talc perturbation in HS-578T cell line (Tahoe Therapeutics)

Increased expression (100):
MT2A COL1A1 VIM SPARC FTH1 RPS8 FTL EIF1 PTMA RPS6 TGFBI CADM1 KCNMA1 P4HB SPOCK1 ACTG1 RPS3 RPL12 NPM1 RPS19 CDH13 RACK1 PDE10A ATP13A3 GOLGA4
RPL36 TMSB10 FMNL2 RPL23 HLA-A RPS12 NAP1L1 RPL26 B2M TMEM158 RPS2 PCBP2 RPL11 SERPINE1 RPL18 RPL8 ENO1 RPL19 WSB1 RPL37A RPLP1 TRIO ZFAND3 RPS14 UQCRB
FOSL1 RPL5 LGALS1 ANKRD11 MTDH FOXJ3 RPL37 PDE8A RPL28 TMEM165 ZSWIM6 CLINT1 YBX1 CCNL1 RPL30 EEF2 RAB1A IGFBP3 AGAP1 PSMA7 RAB7A RPLP0 ARFGAP3 RPL35A PARD3
CAMTA1 RPS5 WAC ZC3HAV1 SEC24D HIPK2 ZCCHC7 RPL7 TAF15 PPP6R3 BNIP3L ATF4 RPL9 WASF2 S100A9 ARFGEF1 DLG1 RPS25 CSPP1 QKI KIF1B CHD1 CSDE1 RAB6A TAF1D

Decreased expression (100):
FN1, PLOD2, HSPA5, COL1A2, STC1, CD44, CXCL8, LOXL2, EXT1, INHBA, TM4SF1, NKAIN3, ASPH, LTBP1, ITGA2, IL6ST, CLIC4, ITGB1, KLF7, VCAN, MAP1B, LOX, ECE1, PARP14, COL6A3,
TMSB4X, F3, FAT1, STAT1, SAMD9, POSTN, SLC4A7, PAPPA, VEGFA, DPYSL3, VCL, ZBTB20, MX2, PTGS2, SMAD3, ADAM12, CALR, HNRNPA2B1, PJA2, PSD3, PALLD, MTSS1, TPM1, FBN1, SLC39A14,
CALU, SPTBN1, ALCAM, PRELID2, OSMR, LAMC1, TOP2A, TAPBP, ST3GAL1, CNTN5, PDE4D, NT5E, RIGI, TPM4, DCBLD2, ADAM9, IER3, CTSB, ABCA1, PLSCR1, CD82, GBE1, P4HA2, DST, ARHGAP29,
GLIS3, EHD2, NAV1, SEMA5A, DPYD, MAML2, UGDH, ST3GAL3, SOD2, EGFR, TFPI, LMAN1, ELL2, ZBTB38, RNF169, SACS, PTTG1IP, HMGA2, YWHAZ, LMO7, PPP3CA, FNDC3B, CPQ, FBXO32, FRMD4A
